Gene list: CPC006 NCIH596 6H-curcumin-48.0
Species: Homo sapiens
Database: Enrichr library LINCS L1000 Chem Pert
Set type: genes differentially expressed after treatment with a drug or compound
Resource: https://clue.io/

Up-regulated or higher (61):
MTMR7 SLC14A2 ZSCAN2 CYP51A1 DICER1 ARIH1 PAX8 ZNF586 RFX1 UTP14A ERG BMP10 DMWD HSPA1L RFPL2 SUV39H1 C1orf35 ITGA2B ARHGAP11A IL1R1 NQO2 HSP90B1 APBA1 AOX1 CORO1A
CCDC85B HNF4A CACNB2 HAVCR1 ZRSR2 NCR3 HUS1 SLC29A1 C5 PPIA FRS2 PLS3 G6PC2 DTNA RNASEH2A CNPY3 HIC2 IFNGR1 TADA3 IL17RC NUDT7 HMBS SLC22A1 EPOR HOMER2
SSTR3 NBR1 ANXA7 ELP4 ZSCAN18 RIMS2 CCL18 PLCB3 PLXDC1 ZNF93 H2BC8

Down-regulated or lower (105):
- RECK (reversion inducing cysteine rich protein with kazal motifs)
- CALD1 (caldesmon 1)
- BCL10 (BCL10 immune signaling adaptor)
- GATA1 (GATA binding protein 1)
- ACOT7 (acyl-CoA thioesterase 7)
- APEH (acylaminoacyl-peptide hydrolase)
- ARHGAP25 (Rho GTPase activating protein 25)
- BRCA2 (BRCA2 DNA repair associated)
- ADH5 (alcohol dehydrogenase 5 (class III), chi polypeptide)
- DUS1L (dihydrouridine synthase 1 like)
- APOC4 (apolipoprotein C4)
- RNPS1 (RNA binding protein with serine rich domain 1)
- CAPNS1 (calpain small subunit 1)
- CRHR1 (corticotropin releasing hormone receptor 1)
- ADRA2B (adrenoceptor alpha 2B)
- BLOC1S1 (biogenesis of lysosomal organelles complex 1 subunit 1)
- HDAC6 (histone deacetylase 6)
- ASPH (aspartate beta-hydroxylase)
- EIF1AX (eukaryotic translation initiation factor 1A X-linked)
- STAT5B (signal transducer and activator of transcription 5B)
- AURKA (aurora kinase A)
- FOXG1 (forkhead box G1)
- APRT (adenine phosphoribosyltransferase)
- CSTF2T (cleavage stimulation factor subunit 2 tau variant)
- ADRA1A (adrenoceptor alpha 1A)
- ARID5B (AT-rich interaction domain 5B)
- EHD1 (EH domain containing 1)
- CD55 (CD55 molecule (Cromer blood group))
- RAC2 (Rac family small GTPase 2)
- BABAM2 (BRISC and BRCA1 A complex member 2)
- CPNE6 (copine 6)
- ATG12 (autophagy related 12)
- BHLHE40 (basic helix-loop-helix family member e40)
- ARHGAP33 (Rho GTPase activating protein 33)
- ATXN7L1 (ataxin 7 like 1)
- BBS4 (Bardet-Biedl syndrome 4)
- ACAA1 (acetyl-CoA acyltransferase 1)
- HBS1L (HBS1 like translational GTPase)
- AASS (aminoadipate-semialdehyde synthase)
- GAP43 (growth associated protein 43)
- LYRM1 (LYR motif containing 1)
- DUSP1 (dual specificity phosphatase 1)
- AKAP8 (A-kinase anchoring protein 8)
- AP3S2 (adaptor related protein complex 3 subunit sigma 2)
- SMARCA4 (SWI/SNF related BAF chromatin remodeling complex subunit ATPase 4)
- VAV3 (vav guanine nucleotide exchange factor 3)
- ACO2 (aconitase 2)
- LPGAT1 (lysophosphatidylglycerol acyltransferase 1)
- ASGR2 (asialoglycoprotein receptor 2)
- NNT (nicotinamide nucleotide transhydrogenase)
- ZBTB3 (zinc finger and BTB domain containing 3)
- GFPT1 (glutamine--fructose-6-phosphate transaminase 1)
- GAPVD1 (GTPase activating protein and VPS9 domains 1)
- RFX5 (regulatory factor X5)
- DNAAF2 (dynein axonemal assembly factor 2)
- ASIC2 (acid sensing ion channel subunit 2)
- HESX1 (HESX homeobox 1)
- TWF2 (twinfilin actin binding protein 2)
- DNAJC16 (DnaJ heat shock protein family (Hsp40) member C16)
- REX1BD (required for excision 1-B domain containing)
- RPAP1 (RNA polymerase II associated protein 1)
- CA4 (carbonic anhydrase 4)
- METTL4 (methyltransferase 4, N6-adenosine)
- CLEC7A (C-type lectin domain containing 7A)
- KIAA0509
- BCKDK (branched chain keto acid dehydrogenase kinase)
- ACTL8 (actin like 8)
- P2RY2 (purinergic receptor P2Y2)
- AMDHD2 (amidohydrolase domain containing 2)
- HBB (hemoglobin subunit beta)
- FDFT1 (farnesyl-diphosphate farnesyltransferase 1)
- SKP1 (S-phase kinase associated protein 1)
- EPB41L1 (erythrocyte membrane protein band 4.1 like 1)
- ARHGAP32 (Rho GTPase activating protein 32)
- RRN3 (RNA polymerase I transcription factor RRN3)
- TNFRSF21 (TNF receptor superfamily member 21)
- AICDA (activation induced cytidine deaminase)
- CAPRIN1 (cell cycle associated protein 1)
- B3GALT1 (beta-1,3-galactosyltransferase 1)
- NGRN (neugrin, neurite outgrowth associated)
- PPP1R17 (protein phosphatase 1 regulatory subunit 17)
- LIPA (lipase A, lysosomal acid type)
- MAPKAPK2 (MAPK activated protein kinase 2)
- DDB2 (damage specific DNA binding protein 2)
- CPEB3 (cytoplasmic polyadenylation element binding protein 3)
- AQP1 (aquaporin 1 (Colton blood group))
- DHTKD1 (dehydrogenase E1 and transketolase domain containing 1)
- CLDN7 (claudin 7)
- CRHR2 (corticotropin releasing hormone receptor 2)
- FAM32A (family with sequence similarity 32 member A)
- RNH1 (ribonuclease/angiogenin inhibitor 1)
- ELAVL1 (ELAV like RNA binding protein 1)
- DKK3 (dickkopf Wnt signaling pathway inhibitor 3)
- TNK2 (tyrosine kinase non receptor 2)
- USP14 (ubiquitin specific peptidase 14)
- CNDP2 (carnosine dipeptidase 2)
- TCF12 (transcription factor 12)
- ALOX5AP (arachidonate 5-lipoxygenase activating protein)
- EXO5 (exonuclease 5)
- EIF5A (eukaryotic translation initiation factor 5A)
- BCAT2 (branched chain amino acid transaminase 2)
- JMJD6 (jumonji domain containing 6, arginine demethylase and lysine hydroxylase)
- STAT3 (signal transducer and activator of transcription 3)
- RAB27A (RAB27A, member RAS oncogene family)
- ATP6V1E1 (ATPase H+ transporting V1 subunit E1)
